Gene set: IL12RB1
Species: Homo sapiens
Database: Harmonizome dataset LINCS L1000 CMAP CRISPR Knockout Consensus Signatures
Description: interleukin 12 receptor, beta 1. The protein encoded by this gene is a type I transmembrane protein that belongs to the hemopoietin receptor superfamily. This protein binds to interleukine 12 (IL12) with a low affinity, and is thought to be a part of IL12 receptor complex. This protein forms a disulfide-linked oligomer, which is required for its IL12 binding activity. The coexpression of this and IL12RB2 proteins was shown to lead to the formation of high-affinity IL12 binding sites and reconstitution of IL12 dependent signaling. Mutations in this gene impair the development of interleukin-17-producing T lymphocytes and result in increased susceptibility to mycobacterial and Salmonella infections. Alternative splicing results in multiple transcript variants. [provided by RefSeq, Feb 2014] (NCBI Entrez Gene Database, 3594)
Link: https://ncbi.nlm.nih.gov/gene/3594
Set type: gene perturbation
Association: gene-gene associations by differential expression of gene A following perturbation of gene B
Measurement: gene expression by L1000 assay

Increased expression (250):
IFI27, SCGB2A1, PROM1, DCN, SERPINB5, KRT5, S100A8, KRT7, GNAS, IFITM1, DKK1, C3, ASRGL1, GABRP, MX1, SLPI, USP18, MSX1, SPON1, RGCC, IFIT3, OAS3, CD200, GSTP1, PDGFRA,
IFI6, FBLN5, IGFBP2, IFI44L, VSNL1, GUSBP3, KRT14, SERPINB2, DLK1, CRK, AMIGO2, MFAP5, LMO2, S100A2, MT1E, CXCL12, OXA1L, PODXL, ISG15, MPZL2, RSAD2, MMP7, S100A9, PSMB8, ZW10,
CFI, DKK3, FGF9, FEZ1, IFITM2, MT1G, AGT, TNFAIP2, TP53I3, ACTN1, GBP1, OXTR, MAPRE2, PUF60, BST2, CLDN10, IRF6, IFIH1, MT1HL1, PLSCR1, ADAM12, IFIT1, CD59, RTP4, ISLR,
KLF6, KIF2C, IFI44, PXDN, MT1H, CTSS, ADAMTS5, CYB5R2, C1R, TCTA, RUNX1, MT1F, CD53, NID1, PRAME, ADM, SPATS2L, CXCL10, IFITM3, RNASE1, OAS2, LGR5, ECM1, COQ8A, EMX2,
DRAM1, RB1, SOX17, MPPED2, SLC25A6, TAC1, HLA-B, ZNF22, DEPTOR, ABHD4, CD99, CARHSP1, SERPINA5, PSMB4, CASP7, TRIM29, MMP3, FXYD5, LGALS1, TRIM22, INHBA, KLK10, PSMB9, UBXN7, KIF20A,
NUPR1, MX2, B3GNT2, DSP, ZNF426, NT5E, ITM2A, IL10RB, OLFML3, MMP10, MXRA5, KCNN4, DSG3, RBM34, KRT23, FOLR1, H2AC25, SLC2A10, ACTA2, SULF1, THY1, MEG3, DHRS3, ALDH1A2, MS4A4A,
SERPINE2, STX3, KANK1, FGF1, QPRT, PLAT, KRT6B, PLSCR4, TGM2, AKAP7, POLR2L, BDH2, GRAMD2B, NCAPD2, MT2A, LAMP3, PDE4B, MUC1, SRC, GRIA2, PGAM1, ALOX5AP, PLXNA2, PTGIS, NDRG2,
PTN, S100A4, KRT6A, PRL, UGT2B28, ZFP36L2, COL14A1, PSMC3, MUC16, NPIPB3, SCPEP1, HSPB1, SFRP4, LAPTM5, MED6, RHOBTB3, BTG3, SH3YL1, LAMC2, CYP2J2, EIF3I, MFAP2, PXMP2, CEL, HERC5,
SQOR, MYBPC1, TAP2, FBN1, GPX7, MAGT1, PPP1CA, TMEM176B, MMP1, DDOST, COL4A2, OLR1, RPS4Y1, MME, PDGFD, RPS5, STXBP6, TDRD7, GLUL, GAS1, MT1M, CLEC11A, HLA-C, COLEC11, PIN1,
PTGER4, CD14, ITGA6, PSMB5, NDRG4, FDPS, LEFTY1, UQCRC1, PLAGL1, SPP1, U2AF1, EYA2, TNFSF10, APH1A, CD93, ERAP2, EIF2S3, MBD2, CRABP2, FXYD3, OAZ1, MECOM, PABPC4, CDH3, AHCY

Decreased expression (249):
CHP1, IL7R, NVL, CYP1B1, DHDDS, ABCC4, ODC1, TSPAN8, ADAM9, TLCD3A, ZMIZ1, DEGS1, TACC2, KRAS, THAP11, ZBTB18, CSGALNACT1, TUBB2A, JAG1, ACD, CPS1, GALNT7, NTS, ALDH2, TFPI2,
IGFBP1, PLA1A, PDE4D, DMXL2, BASP1, TFPI, PTP4A1, JARID2, RBPMS, NUP50, SVIL, DPYSL2, TOB1, PRKAR2B, AKAP9, COL1A2, PRKCB, LGALS2, TARP, ADGRG2, PDZD8, DGKD, FGL2, IGF2BP3, MAOA,
AGR2, MGAM, SHTN1, PIK3CB, TBC1D9, GPRC5A, PPP1R2, PPP3CB, ARPP19, PPP1R1A, APMAP, PLA2G7, RRM2, CNPY3, HMGB2, PDE1A, NR4A2, RASGRP1, ASNS, SLC38A1, MFSD12, LEPROTL1, CHRDL1, CCR7, ANXA4,
CCL19, ATXN10, SCG5, ATP2A3, GZMK, PRKCI, SRRM1, MCUR1, ZNF217, IRS1, SLC16A6, SUCO, ATP2B1, ARG2, WWOX, AKAP12, CXCL9, TM4SF4, SIDT2, TPSAB1, CHD1, NPTXR, GNG11, MAD2L1, PRKACB,
RERE, NFKBIE, CAB39, COL9A2, NELL2, MKRN1, OARD1, BCL11B, GREM1, POSTN, MSMB, HOXC10, ZSCAN18, DCT, DSC1, RAP2A, STK26, GCK, TCL1A, GSPT2, CENPU, ARG1, FYB1, PLEKHB2, AP1G1,
MARCHF6, COL6A3, REG1A, MIR22HG, CBX6, IL13RA1, LTB, PDZK1, PCGF2, NPY1R, FRS2, ZNF580, SH3TC1, VPS13C, FGA, ABCA5, BPHL, IKZF1, E2F2, PFKM, ACAT2, APOBEC3B, OLFM1, GZMA, ZNF148,
RTN1, SH3BGRL, SLC3A1, USP3, BCAS3, PPP3CA, LTBP1, NOTCH2NLA, GLCE, CES1, ARNT2, MAN1C1, FAM234B, MICAL2, PF4, APPBP2, HHEX, RORA, ZHX2, NUDT4, SLC4A4, HMGN4, POMZP3, GOLM1, BTG2,
CREBL2, PCLO, MORF4L1, OGA, CHMP6, AKR7A3, TM4SF20, FGG, AFF1, UCP2, CD3G, LBH, ACP3, NEK3, TGOLN2, SPG7, MAOB, GCC2, DYNC1LI2, SPIB, MRTFB, GALC, DHRS11, NPL, KLHL9,
ACSL3, ROBO1, CTBP2, FLRT3, STEAP1, GPR183, TES, MUC13, CFDP1, SRPK1, PUS7, SARAF, RAB13, PCNA, AMDHD2, ASXL2, CUX2, TBL2, MBNL1, SLCO4C1, SMS, DEFA4, CRISP3, RNF38, PON2,
CIRBP, OR51E2, TMX4, MLPH, MBL2, KLRB1, BCHE, DBF4, PPDPF, BAHCC1, ZBTB24, MAF, FGB, ADAMDEC1, ADNP, CCNH, BCLAF1, G3BP2, SACS, PSPH, THBD, FXYD2, ADCY2, DNAJC2
